MGS426 Human fetal FACS purified primary cells skeletal muscle precursor fraction v unfractionated GSE44227
Homo sapiens, Enrichr library SysMyo Muscle Gene Sets

Study: GSE44227
Set type: genes differentially expressed in disease samples or models against controls
Resource: http://sys-myo.rhcloud.com/

Down-regulated or lower (283):
CPA3, C1QA, PLXNC1, PPARG, MAP1B, SERPING1, COL16A1, FZD6, OMD, SEPTIN6, RP11-588K22.2, CPED1, CXCL6, TMTC2, BGN, WIPI1, CYYR1, C9, RRAS, FMOD, TCF7L2, CALCRL, THY1, RSPO3, CYBA,
SULF2, FAM43A, TGFBI, HECW2, LRIG3, DHRS3, SPP1, MEIS2, TSHZ2, VSIG4, LYZ, MNDA, ADH1B, FNDC1, SCG5, CXCL8, IFI16, FCER1A, GATA6, LRRC32, FAP, GAB1, ABCA9, TM4SF1, GIMAP6,
MLLT11, IGFBP7, TMEM200B, CYP4X1, EPS8, SOCS3, CTSH, IRF8, ADAMTS3, IL1B, ZNF462, KERA, MFAP5, PI16, MS4A4A, MRC1, RNASE6, HPGD, FZD2, CSGALNACT1, IDH1, PROCR, LINC01133, BCL2A1, SMOC2,
GJA4, FZD1, MID1, SOX7, NRP1, SLITRK6, EVI2A, DPT, SHISA6, BMP5, VASN, PEAR1, ADD3, CCR7, FOXD1, COL12A1, MN1, RGS16, HLA-DPA1, MMRN1, THBS2, ADGRF5, HHEX, HTRA1, RAI14,
RP11-13P5.2, TENM2, LYVE1, SFRP2, EDNRA, COL1A1, CD69, PTGS2, CALHM6, NLGN4X, RBMS3, PTPRM, ISLR, CPE, IFIT3, TGFBR2, OGN, SAMSN1, ARPC1B, PLA2G4A, ITM2C, CTHRC1, CCBE1, COL1A2, EMCN,
SOX4, GBP3, CXCL14, TSPAN11, CARD16, ADAMTS1, ADM, PLEKHG1, MAP3K5, SLIT2, EFEMP1, A2M, GREM1, PRSS35, OLFML3, GSN, ACKR3, HPGDS, TMEM119, PLCL1, FST, GAB3, LPL, FGF18, GADD45G,
CDH18, MGST1, LST1, S1PR1, IL1A, SOSTDC1, PID1, ADAMTSL3, DACT1, MRC2, IGFBP6, C1R, EBF1, CYSLTR1, C3, PLAC8, EGFL6, ATL1, CYTIP, PLPPR4, DPP4, LIFR, SLC2A3, SULF1, NCOA7,
ENPP2, FSTL1, CNTN1, ENPEP, CD24, BOC, AIF1, BAMBI, SHISA3, DCLK1, SELE, GMFG, KDELR3, SRPX, FAM20A, TNN, LXN, SCARA5, KCNJ8, SRGN, CH25H, HLA-DRA, MEOX2, PYCARD, GJA1,
PDGFRB, LUM, COL11A1, BMPER, LINGO2, TLR2, NPY1R, CD86, APOD, CDO1, CD53, SHOX2, CYP1B1, LTBP2, RGS1, RGL1, CCL4, DACT3, CASP1, CLIC2, ARHGEF26, NTS, ITPR1, TWIST1, PDGFRA,
ADGRD1, FAM162B, SRPX2, CTSK, PECAM1, ELOVL4, P2RY14, RAB20, APLNR, JCHAIN, SNX10, JCAD, EPHA4, RNASE1, PPIC, HEXB, CD302, THBS4, CDC42EP5, ANKRD6, WNT2, FOXC1, GPR34, CTSB, KCNE4,
ITGA1, EPB41L3, SFRP1, CD36, SULT1E1, PDGFRL, ABLIM1, CNTN4, RAMP3, GPR183, SGMS1, ADH1C, CCL8, TNMD, QPCT, LOX, ASPN, C1S, LAPTM5, SAMHD1, SH3BP5, LDB2, NEGR1, GLRX, RTN1,
HAS1, SEPHS2, TYROBP, GPRC5B, HGF, NRN1, ABCA6, PCOLCE
